Lead(IV) Acetate-200 mg/kg in Saline-Rat-Bone marrow-0.25d
Rattus norvegicus, Enrichr library DrugMatrix

Set type: genes differentially expressed in rat or human cells and tissues after a compound
Resource: https://ntp.niehs.nih.gov/drugmatrix/

Up-regulated or higher (302):
Acd, Acta2, Actr10, Adora3, Akr7a3, Alox15, Alpk3, Amfr, Ankrd13c, Anxa1, Arf4, Arhgap27, Arhgdib, Arl8b, Arpc1b, Asns, Atp2b1, Atp5f1c, Atp5f1d, Atp5mc1, Atp5mf, Atp5pb, Atp5po, Atp6ap2, Atp6v1f,
Baat, Blk, Bst1, Bud31, C10h5orf15, C1qb, C1qbp, Ca2, Calm2, Capn15, Cblb, Ccl6, Cd37, Cd44, Cd48, Cd63, Cd74, Cdc42, Cdca4, Cdip1, Cdkn2c, Ceacam1, Cenpt, Cert1, Cfl1,
Chac1, Cib1, Cic, Cks2, Clta, Commd8, Cox5a, Coxfa4l3, Cs, Cstb, Ctsz, Cxxc5, Dapk1, Diaph1, Dido1, Dnaja2, Dnajc8, Dnajc9, Dock8, Dstn, Dusp7, Dync1i2, Eef1g, Eif2s2, Ethe1,
Evi2a, Ewsr1, Faap24, Fam117a, Fam193b, Fam98c, Farsb, Fcmr, Fech, Fth1, Gabarap, Galnt2, Gapvd1, Gclc, Gclm, Gdi2, Ghdc, Gins1, Glul, Gmfg, Gpnmb, Gpsm3, Gsta2, Gtf2h5, H2ax,
H2az2, Haus4, HIAT1, Hmbs, Hmga2, Hmgb1, Hmgb2, Hnrnpa1, Hp, Hrg, Hsbp1, Hspe1, Hypk, Inhbe, Jchain, Katnbl1, Kcna2, Klhl24, Kmt2c, Kmt5a, Krcc1, Lage3, Lamtor2, Lcp1, Ldha,
Ldhal1, Lgals3, Llph-ps1, Lmo4, Lrg1, Lsm12, Lsm5, Lyl1, Lypla2, Lyz2, Macroh2a1, Manf, Mau2, Mdh2, Med1, Memo1, Mfn2, Mgat3, Mgst1, Micos10, Mier1, Mki67, Mmp14, Mpst, Mrpl43,
Mrpl53, Mrps35, Mrps5, Msl1, Mthfd2, Mxd4, Myh9, Myo9b, Ndufa3, Ndufa5, Ndufb11, Ndufs6, Ndufv2, Nfe2, Nipsnap3a, Nme2, Nop10, Npm1, Nptxr, Npy, Oas1k, Pacc1, Paics, Papola, Pcbp1,
Pdia3, Pecr, Pfdn5, Pgam1, Pgap6, Pgk1, Pglyrp1, Phf2, Pkd2, Pkib, Pld2, Plk1, Pnrc1, Polr2g, Pon2, Popdc2, Ppm1a, Ppp4r3a, Prdx1, Prg2, Prpf38b, Psenen, Psma1, Psma6, Psmb4,
Psme2, Ptcd3, Ptpn11, Qki, Rab21, Rab28, Rab5if, Rack1, Rad23b, Raly, Ran, Ranbp9, Rbbp7, Rbm3, Rere, RGD1561181, Rhog, Rnasek, Rnf130, Rpia, Rpl10, Rpl13a, Rpl29, Rpl32, Rpl35a,
Rpp14, Rps10, Rps11, Rps15, Rps17, Rps19, Rps20, Rps5, Rps7-ps20, Rps8, Rpsa, Rrp7a, Runx1, Sars1, Scn4a, Sdhd, Sec11a, Selenof, Selenoh, Selenow, Serpini2, Sh3bgrl3, Sit1, Slc3a2, Smim14,
Smndc1, Snrnp27, Snrpb, Snrpel1, Snw1, Snx5, Sod1, Son, Sptbn1, Srgn, Srrm2, Srsf11, Ssr2, Stmn1, Stt3b, Sub1, Swi5, Syncrip, Syvn1, Tacc3, Tacr1, Tagln2, Thada, Thrap3, Timm23,
Tmcc2, Tmed2, Tmed9, Tmod1, Tnf, Tpt1, Trir, Tsc22d4, Tspan3, Ttyh3, Txn1, Uba2, Ucp2, Uqcrc2, Uqcrh, Urod, Usp33, Vdac3, Vim, Vps51, Wbp2, Ybx3, Zc3h15-ps3, Zfand6, Zfc3h1,
Zfp598, Zfp638

Down-regulated or lower (298):
Gadd45a, Ddx6, Cox7a2l, Rpl23, Atg101, Arid2, Eif5, Copb2, Nsa2, Tpsb2, Pcolce, Psmc4, Gss, Hemgn, Psmd13, Rgr, Atosb, Mbd3, Pik3cd, Septin1, Sms, Sdhb, Dhrs1, Unc119, Guk1,
Brd7, Pom121, Arpc1a, Cc2d1b, Tcp1, Alad, Cxcl12, Anp32e, Glod5, Bach1, Slc66a2, Mesd, Mag, Taldo1, Rabl6, Psmd3, Kat2b, Ubqln1, Gnb1, Fam120a, Lig1, Fcf1, Bcas2, Tln1, Bnip3l,
Arap1, Cyb561a3, Ddx1, Serp1, Hal, Acsl4, LOC682398, Skap2, Igfbp5, Ctbp1, Gpx3, Kcnn4, Sf3b2, Ypel3, Zc4h2, Tusc3, Ctdsp1, Cndp1, Csde1, Zranb3, Abcb10, Prc1, Deaf1, Rpl6, Phospho1,
Ifrd2, Fam76a, Tubb5, Ube2b, Itm2c, Acp5, Akt2, Ddx27, Irf9, Git2, Fancd2, Eif4a1, Polr2c, Fcna, Isca1, Mrpl28, Anapc2, Uso1, Tyrobp, Hspa8, Cotl1, Usf2, Kel, Tuba1b, Psmb7,
Adora1, Ap2m1, Bpgm, Syk, Tmem256, Atp5mc3, Usp5, Selenop, Orm1, S100a9, Padi3, Hk1, Mknk1, Pnp, Smco4, Prelid1, Srsf5, Eif2s1, Lrba, Ubl4a, Rpl39, Med25, Arhgef3, Col10a1, Eef1b2,
Anapc15, Ptp4a3, Slc7a7, Akr1a1, Numa1, Tubb4b, Spc24, Slc6a18, Grn, Wipf1, Vdac2, Fcnb, Pla1a, Ccr5, Hmgn3, ARD1, Tbca, F5, Ip6k1, Lrrfip2, Atp13a1, Usp7, Habp4, Plac8, Mpp1,
Tfdp1, Ppp1cc, Cfap141, Rbpms2, Rpl21, Fam174a, Prdx2, Mat2b, Rasa3, Tor1aip1, Sft2d1, Usp3, Pcsk7, Rps6, Nedd4, Tmem14c, Ywhag, Psme4, Il16, Tmem176a, Sumo3, Trim28, Sert1, Hipk1, Dohh,
Phb2, Ppp1r18, Prph, Copz1, Trak2, Odc1, Tpm4, Cyb5a, Alas2, Fgl2, Lbr, Lsp1, Gata1, Lig4, Thpol1, Cavin2, Slpi, Furin, Puf60, Emc6, Ptprj, Baz1b, Lgals3bp, Minpp1, Cnot8,
Spcs3, Acadvl, Gusb, Acyp1, Isca2, Lcn2, Khk, Rab11a, Nsun2, Hopx, Cox17, LOC685548, Exoc3l4, Lyar, Dennd5a, Tprg1l, Mob2, Npc2, Pmvk, Bzw1, Psmb3, Tnc, Actl6a, Slc16a1, Erp29,
Ggh, Septin5, Smad5, Hbs1l, Cbln2, Prf1, Flna, Rfc5, Rsad2, Cops4, Amigo3, Setd1a, Ostf1, Sae1, Xpo7, Nlgn2, Tgfbr1, Prdx4, Vamp4, Cdca8, Gpc1, Nkg7, Tnfsf12, Clk4, Apeh,
Cpeb4, Nsmaf, Ndufb8, Atp1a3, Fermt3, Adam15, H1f0, Gda, Tmpo, Kntc1, Atp6v1c1, Baz1a, LOC366772, Numb, Spp1, Col1a1, Nap1l4, Dennd4b, Kifc1, Abtb1, Sparc, Mob1a, Cnn2, Ubqln4, Ppp3ca,
Rexo2, Samm50, Bsg, Abcb6, Srd5a3, Fbxo7, Rnpep, Tle5, Fam98a, Prps1, Rps3a, Manbal, Map2k5, Bap1, Cnot9, Rpl12, S100a4, Serpina3m, Hcfc1r1, Mkrn1, Bloc1s2, Rhoc, Arl4a
